Gene set: FQI-1
Species: Homo sapiens
Database: Enrichr library LINCS L1000 Chem Pert Consensus Sigs
Set type: genes differentially expressed after treatment with a drug or compound
Resource: https://maayanlab.cloud/sigcom-lincs/#/Download

Up-regulated or higher (241):
FOXD1 ADCY9 AURKA RHOBTB3 RNASE1 EBNA1BP2 SNCA FXYD5 PCSK1 AGPS CCN2 OAZ2 LARP1 EBAG9 PDLIM2 ADRB2 CXCL12 NDUFAF1 ITM2A RET TFF1 GATAD2A SDC3 MT1F PEG3
EEF1A2 GADD45A MYC ADAMTS1 CXCL1 GAS1 PODXL GAS2L1 FDXR GAS6 NOSIP NPTX2 KLK10 SDC2 EGR1 HSP90AA1 MT1M SNX10 HSPA8 HSPB8 FSTL1 PFKFB3 STOM CCN1 MAP7
MT1G MMP9 SERPING1 BEX3 EPB41L4B AOX1 CLTB TNNC1 ZNF165 MT1H WWC1 TCP1 TPM1 POLR3G ID1 TENT5A DNMT3B C1QA EPS8L2 PTTG1IP FOLR1 SLC2A5 CXCL2 HOXB2 MT1X
PSMD12 SESN1 CAVIN1 PGBD5 ANPEP F3 C1QB CD59 PPP1R14B ELL2 PDZK1 CD14 CDC20 CRYAB COBL PCSK6 ANGPT1 KAZN FBLN5 IER3 ECI2 SATB2 LRRFIP2 SLC9D1 ITGA6
OLFM4 PRKAR2B AK1 STK10 ALB DSG3 GNA11 BIK ACP2 MAGEA1 RND3 PLK1 KLK11 HMG20B FCGBP SNAI2 LPL NPR3 PSMD9 ID2 S100A8 KPNA2 SRPX CASP10 MT1HL1
SH3BGR COQ8A BAX LCN2 CPVL DLK1 FNBP1 ARHGAP45 RBM34 APOA2 DIRAS3 TUBB6 RPS27L PROM1 MOK KLHL21 FAM107A ABCG1 MT1E PTX3 LEFTY1 MTIF2 LRRC59 MSX1 CA2
KRT18 KRT14 CCNB1 ETS2 MAGEA12 GAL DSC2 GALNT2 ATF3 KLF4 SLC26A2 PABPC4 YTHDF1 HSP90AB1 DLC1 RGCC NPY1R JCHAIN PMP22 RAD23B LAMA2 KLF6 PLK2 MGLL MICAL2
ID3 CD163 FGFR3 MAGEA3 SPINK4 VSIG4 MAP3K5 LARS2 CXCL8 MAGEA6 U2AF1 KIF20A PWWP3A CKB GMFG RUNX3 STEAP3 NNMT TAX1BP3 FAS DDX10 TGFBR3 SNRPF F13A1 CDA
UBE2S HNRNPM RFTN1 MFSD12 XPO7 MAPKAPK2 HRAS RTN2 PLAC8 TNNT1 TMT1A RPIA FAM117A NRIP3 RPP40 HSPB1 SERPINB5 GCG DDB2 GLIPR1 NHERF1 SERPINA1 CRISP3 PLA2G2A CXCL3
GABRP PCCA VAMP8 RGS1 SERPINA5 PIEZO1 CDKN1A NMU REXO2 GNAS CTSZ SELPLG TPST1 NOTCH1 FGF13 SLC39A8

Down-regulated or lower (247):
ABCB6, ACSL4, ADGRL2, ADO, AHCY, AHR, AKAP12, AKR1B10, AKR1C1, AKR1C2, AKR1C3, ALDH2, ALOX5, APMAP, ASPH, ATAD2, ATP1B1, ATP2B2, ATP6V0D1, BACH1, BCL10, BET1, CA9, CAMK2N1, CANX,
CBX5, CCNB1IP1, CCNE2, CCNF, CCNG2, CD1B, CD1C, CD1E, CD200, CD40, CD46, CD52, CD58, CDHR1, CDK1, CDS2, CEMIP, CHEK2, CLDND1, CLEC4A, CLIP3, COL1A2, COL21A1, COPA, CPOX,
CRNKL1, CSTA, CXCL13, CXCL9, CYP1B1, CYP4F3, DCLRE1C, DDIT3, DEPP1, DGKD, DNA2, DNAJB9, DPP4, DPYD, DTL, DUSP11, DUSP5, EGFL6, ELOVL4, ENO2, ENPP2, EPS8, F5, FBP1, FCER2,
FEN1, FIS1, FLRT3, FXYD2, FXYD3, GALNT6, GCA, GINS1, GK, GNE, GNPDA1, GPI, GPNMB, GPX2, GSPT2, GSTA4, GULP1, HAL, HBP1, HDAC4, HDAC9, HELLS, HILPDA, HK2, HLA-DRA,
HMGA2, HNMT, HPGD, HSPA13, HSPA1A, HSPA6, IARS2, IDH1, IDH2, IFI44L, IFI6, IGF2BP2, IL1R1, INA, INSIG1, INSIG2, JAG1, JMJD1C, KDM5D, KIF11, KLHL9, LAMP3, LGALS3BP, LTB, LYST,
LYZ, MAD2L1, MAGED1, MAPK1, MCM2, MCM6, MDK, MELK, MGP, MKKS, MLLT11, MMP12, MSMB, MSMO1, MX1, NBEA, NEFH, NFATC3, NFE2L3, NOTCH3, NPY, NQO1, NREP, NUSAP1, OAT,
P4HA1, PAK1, PAX5, PCLAF, PCNA, PCP4, PGD, PGK1, PGM1, PHKA2, PHTF2, PLCB1, PLCXD1, PLN, PLPP3, POLD3, POU2AF1, PRKDC, PSIP1, PSPH, PTGIS, PTP4A3, PYROXD1, RACGAP1, RAD1,
RAD51AP1, RASGRP1, RCBTB2, RGS17, RHOBTB1, ROBO1, RPS4Y1, RRM2, RUFY3, SCAND1, SCGB1A1, SDC4, SDHAF3, SEC23B, SEL1L, SLC16A4, SLIT1, SMAD1, SNAP25, SRC, STAT1, STEAP1, STK39, STMN2, SULF1,
SULT1C2, SVIL, SYT1, SYT11, TCEAL1, TCIM, TFPI2, THAP12, TIMM9, TM7SF2, TMC5, TMED10, TMEM106B, TMEM123, TMEM135, TMEM230, TMEM243, TMEM45A, TMX4, TNFSF10, TOMM70, TOP2A, TOPBP1, TRIB1, TRIB2,
TRIB3, TRIM2, TRPC1, TSPAN8, TXNDC9, TYMS, UBE2A, UBE2C, UBE2D1, UBQLN2, UCHL1, UCP2, VCAM1, VEGFA, VPS72, VSNL1, WEE1, WFDC2, WSB1, WWTR1, ZKSCAN1, ZWINT
